Organism: Homo sapiens
Source: Enrichr library LINCS L1000 Chem Pert
Set type: genes differentially expressed after treatment with a drug or compound
Resource: https://clue.io/

Up-regulated or higher (182):
TLCD3A, ALDH3A2, EPS8L1, CLN3, VWA7, SPACA9, CFH, ANXA2P2, PHGDH, HNRNPAB, ALDH3A1, NOTCH1, AASS, FOXC2, XYLB, CDH3, DUSP5, GABRB3, HNF4G, RBMX, AKR1B1, GTPBP1, REG1CP, SMG7-AS1, INTS3,
ASB4, NFATC3, KLHL21, HSPH1, FZD3, TBC1D1, PMM2, KIRREL1, CLU, AMZ2, HTR5A, PTK2B, DGCR11, EP300, MPIG6B, ZNF586, DNAI2, CCHCR1, AZGP1P1, CAPZA2, LOXL3, HSP90B1, ATAD2, HIGD1B, COL1A1,
COPZ2, BCR, ALDOB, CRY2, AKAP8L, EIF2B3, CREB3L1, ATP11A, CACNG5, PLCE1, PRKAG2, CCKAR, ELAVL1, RTCB, CACNA1B, PCGF2, ADCYAP1, TWF2, IGHM, CD44, DICER1, RAC2, APBA1, HAUS5, SYNGR3,
TFPI, DNAJC9, ATG9A, ESR1, APOE, ENSA, DDX18, ETV2, VAV3, HOMER2, UBQLN2, C1QA, DTL, EPHA7, CPD, HOXA1, TNK2, COIL, CCR9, POLD4, HEMK1, CD81, CACNG4, TMEM230, CLDN7,
CST8, CYLD, CCDC106, HADHA, ANKRD12, C11ORF48, CREB1, FDFT1, PAX4, EDA, HLA-C, ITPR1, APEH, AKAP9, NREP, EPOR, APMAP, POU5F1P4, HRC, ADH5, EDEM3, COL10A1, PKP3, NPTN, CRKL,
RNGTT, ENPP1, LAP3, AK2, ARHGEF3, ATP2C1, CDHR1, CAPN10, ERGIC3, ST18, CRBN, ACSF2, CEP68, HNRNPM, FAM149B1, HEBP1, IL21R, JPT2, ADCY2, HLTF, ARF6, HDC, ACTG1, CDC14B, CCL25,
ARHGAP19, HLF, ERLIN1, STIMATE, SMC1A, C1QB, DDX28, MIA2, SUB1, XPNPEP2, GPR22, REEP5, ILK, MPC2, IKBKE, SH3BP5, GPR107, CTBP1, ACAA2, CDC40, DHPS, MIR9-1HG, HLA-DRA, C6orf62, DERA,
FN1, ANXA2P1, HIGD2A, CEP76, GLP2R, ARHGAP28, PSMD9

Down-regulated or lower (72):
- ACOT7 (acyl-CoA thioesterase 7)
- ADAMTS7 (ADAM metallopeptidase with thrombospondin type 1 motif 7)
- ADK (adenosine kinase)
- AGGF1 (angiogenic factor with G-patch and FHA domains 1)
- AJAP1 (adherens junctions associated protein 1)
- ALDH9A1 (aldehyde dehydrogenase 9 family member A1)
- ALDOA (aldolase, fructose-bisphosphate A)
- AMBN (ameloblastin)
- ANAPC5 (anaphase promoting complex subunit 5)
- ARF1 (ARF GTPase 1)
- ARMH3 (armadillo like helical domain containing 3)
- ASB1 (ankyrin repeat and SOCS box containing 1)
- AUP1 (AUP1 lipid droplet regulating VLDL assembly factor)
- AURKA (aurora kinase A)
- BCAR3 (BCAR3 adaptor protein, NSP family member)
- BEX4 (brain expressed X-linked 4)
- BLMH (bleomycin hydrolase)
- BLNK (B cell linker)
- BLOC1S1 (biogenesis of lysosomal organelles complex 1 subunit 1)
- BNIP3L (BCL2 interacting protein 3 like)
- BRD4 (bromodomain containing 4)
- CA4 (carbonic anhydrase 4)
- CALU (calumenin)
- CCDC33 (coiled-coil domain containing 33)
- CCDC40 (coiled-coil domain 40 molecular ruler complex subunit)
- CDK16 (cyclin dependent kinase 16)
- CHL1 (cell adhesion molecule L1 like)
- CHRNA5 (cholinergic receptor nicotinic alpha 5 subunit)
- CHST3 (carbohydrate sulfotransferase 3)
- CLEC1B (C-type lectin domain family 1 member B)
- CLPP (caseinolytic mitochondrial matrix peptidase proteolytic subunit)
- CRYZL1 (crystallin zeta like 1)
- CTTN (cortactin)
- CYP2A7 (cytochrome P450 family 2 subfamily A member 7)
- DAXX (death domain associated protein)
- DCP1A (decapping mRNA 1A)
- DCPS (decapping enzyme, scavenger)
- DPP6 (dipeptidyl peptidase like 6)
- DYNLL1 (dynein light chain LC8-type 1)
- EGFR (epidermal growth factor receptor)
- FOXK2 (forkhead box K2)
- GABBR2 (gamma-aminobutyric acid type B receptor subunit 2)
- GGA1 (golgi associated, gamma adaptin ear containing, ARF binding protein 1)
- GRIA3 (glutamate ionotropic receptor AMPA type subunit 3)
- GTF2E2 (general transcription factor IIE subunit 2)
- HAMP (hepcidin antimicrobial peptide)
- HAND2 (heart and neural crest derivatives expressed 2)
- HDAC6 (histone deacetylase 6)
- HESX1 (HESX homeobox 1)
- HIF1AN (hypoxia inducible factor 1 subunit alpha inhibitor)
- HROB (homologous recombination factor with OB-fold)
- HS3ST1 (heparan sulfate-glucosamine 3-sulfotransferase 1)
- HUNK (hormonally up-regulated Neu-associated kinase)
- ICAM1 (intercellular adhesion molecule 1)
- IL6 (interleukin 6)
- INPP1 (inositol polyphosphate-1-phosphatase)
- JMJD6 (jumonji domain containing 6, arginine demethylase and lysine hydroxylase)
- KRTAP9-9 (keratin associated protein 9-9)
- MTCL1 (microtubule crosslinking factor 1)
- OXCT1 (3-oxoacid CoA-transferase 1)
- PIK3R4 (phosphoinositide-3-kinase regulatory subunit 4)
- PLCB3 (phospholipase C beta 3)
- PLEKHH3 (pleckstrin homology, MyTH4 and FERM domain containing H3)
- PSMD10 (proteasome 26S subunit, non-ATPase 10)
- PSORS1C2 (psoriasis susceptibility 1 candidate 2)
- RPN1 (ribophorin I)
- SKIC2 (SKI2 subunit of superkiller complex)
- SLC22A17 (solute carrier family 22 member 17)
- SMNDC1 (survival motor neuron domain containing 1)
- STAT5B (signal transducer and activator of transcription 5B)
- TMCO1 (transmembrane and coiled-coil domains 1)
- ZNF821 (zinc finger protein 821)

Set: CPC006 HT29 6H-mw-ras12-10.0
